# CA-48-CT20_10uM

Organism: Homo sapiens
Source: Harmonizome dataset NIBR DRUG-seq U2OS MoA Box Gene Expression Profiles
Set type: drug perturbation
Association: gene-drug perturbation associations by differential expression of gene following drug perturbation
Measurement: gene expression by RNA-seq

Dose=10uM (Novartis)

Increased expression (69):
- TNNI3 (troponin I3, cardiac type)
- HM13 (histocompatibility minor 13)
- RARRES2 (retinoic acid receptor responder 2)
- CD70 (CD70 molecule)
- CXCL14 (C-X-C motif chemokine ligand 14)
- MS4A15 (membrane spanning 4-domains A15)
- LTB (lymphotoxin beta)
- ITM2C (integral membrane protein 2C)
- AKR1C1 (aldo-keto reductase family 1 member C1)
- SCAND1 (SCAN domain containing 1)
- SQSTM1 (sequestosome 1)
- GRN (granulin precursor)
- FSCN1 (fascin actin-bundling protein 1)
- SAA2 (serum amyloid A2)
- CNN2 (calponin 2)
- FTH1 (ferritin heavy chain 1)
- AVPI1 (arginine vasopressin induced 1)
- SCD (stearoyl-CoA desaturase)
- KRT8 (keratin 8)
- TMEM158 (transmembrane protein 158)
- TNNI1 (troponin I1, slow skeletal type)
- RPS11 (ribosomal protein S11)
- POLR2L (RNA polymerase II, I and III subunit L)
- RNASEK (ribonuclease K)
- IFI30 (IFI30 lysosomal thiol reductase)
- CLPTM1L (CLPTM1 like)
- CEBPD (CCAAT enhancer binding protein delta)
- NPC2 (NPC intracellular cholesterol transporter 2)
- NAXE (NAD(P)HX epimerase)
- AFF3 (ALF transcription elongation factor 3)
- ZNHIT1 (zinc finger HIT-type containing 1)
- S100A6 (S100 calcium binding protein A6)
- UBL4A (ubiquitin like 4A)
- KRT18 (keratin 18)
- ALPP (alkaline phosphatase, placental)
- DPM3 (dolichyl-phosphate mannosyltransferase subunit 3, regulatory)
- FRG2C (FSHD region gene 2 family member C)
- ATP6V0B (ATPase H+ transporting V0 subunit b)
- MFAP2 (microfibril associated protein 2)
- CD59 (CD59 molecule (CD59 blood group))
- SFTPA2 (surfactant protein A2)
- NDUFAF3 (NADH:ubiquinone oxidoreductase complex assembly factor 3)
- IL4I1 (interleukin 4 induced 1)
- HLA-B (major histocompatibility complex, class I, B)
- TNFSF9 (TNF superfamily member 9)
- RNASEH2A (ribonuclease H2 subunit A)
- S100A4 (S100 calcium binding protein A4)
- EPHA2 (EPH receptor A2)
- NDRG1 (N-myc downstream regulated 1)
- NUPR1 (nuclear protein 1, transcriptional regulator)
- NINJ1 (ninjurin 1)
- SNAPC1 (small nuclear RNA activating complex polypeptide 1)
- RHBDD2 (rhomboid domain containing 2)
- A4GALT (alpha 1,4-galactosyltransferase (P1PK blood group))
- CALR (calreticulin)
- RABAC1 (Rab acceptor 1)
- COX7C (cytochrome c oxidase subunit 7C)
- NUAK2 (NUAK family kinase 2)
- CORO1B (coronin 1B)
- FAM167B (family with sequence similarity 167 member B)
- CDC42EP2 (CDC42 effector protein 2)
- NFKBIE (NFKB inhibitor epsilon)
- CTSF (cathepsin F)
- EGFL7 (EGF like domain multiple 7)
- PSMB8 (proteasome 20S subunit beta 8)
- SALL4 (spalt like transcription factor 4)
- NAT14 (N-acetyltransferase 14 (putative))
- ELOB (elongin B)
- METRNL (meteorin like, glial cell differentiation regulator)

Decreased expression (103):
DHRS2, RRM2, COTL1, JPT1, SERPINE1, MT2A, RAN, MTHFD2, FHL2, CHAC1, EIF4EBP1, TFDP1, GOPC, CLIC1, PCLAF, TUBA1C, TGM2, NME1, HSP90AB1, EIF3C, BZW2, VIM, RPS12, CPA4, SLC1A5,
ANXA2, ENO1, AOX1, STMN1, RBM3, NCF2, DNAJC5, MT1E, HNRNPA1, PHB2, IMPDH2, RFLNB, CEP76, SLC25A21, KRTAP2-3, ADAMTS6, CALM2, IL18, SRMS, TUBA4A, DYNLT1, SYTL3, EWSR1, CCT7, TPM1,
NPPB, DENND3, CALB2, UAP1, ID3, CAMK1D, NDUFB9, EIF6, MGAT5B, NF2, CDCA4, PMF1-BGLAP, KRT75, HNRNPD, SNRPC, DCTPP1, NPM1, FKBP1A, AP1M2, SNU13, PABPC4, TAGLN2, PTPRF, KCNMA1, RPS29,
PDLIM1, TXN2, PGM3, KRT34, EIF3L, G2E3, MAP3K7CL, ZNF688, TTL, GNG12, TOMM5, RPL22L1, ATP5MC1, EIF4G2, NUDT11, TANC2, ILF2, ATL3, DDX46, CTSC, MACROD1, UBE4B, EIF1, ALDH18A1, TUBA1B,
NME7, FOXD1, TSTD1
